Set: AMY2A
Species: Homo sapiens
Database: Harmonizome dataset LINCS L1000 CMAP CRISPR Knockout Consensus Signatures
Description: amylase, alpha 2A (pancreatic). This gene encodes a member of the alpha-amylase family of proteins. Amylases are secreted proteins that hydrolyze 1,4-alpha-glucoside bonds in oligosaccharides and polysaccharides, catalyzing the first step in digestion of dietary starch and glycogen. This gene and several family members are present in a gene cluster on chromosome 1. This gene encodes an amylase isoenzyme produced by the pancreas. [provided by RefSeq, Jan 2015] (NCBI Entrez Gene Database, 279)
Link: https://ncbi.nlm.nih.gov/gene/279
Set type: gene perturbation
Association: gene-gene associations by differential expression of gene A following perturbation of gene B
Measurement: gene expression by L1000 assay

Increased expression (248):
MAP7, CD40, CXCL10, ARNT2, SLC38A1, MAGEA3, NIT1, GPNMB, CXCL11, CHAC1, DNAJA3, CXCL9, CLU, TENT4A, RRAGA, L1CAM, TPD52, CTBP2, S100A4, CHN1, SLC39A14, AMDHD2, NUDT9, PLXNB2, CA2,
SHC1, TIMM22, SCGB1D2, ORC1, IDO1, CCL8, FKBP4, SLCO4A1, BLNK, TRIB3, OSBPL10, IL32, ASPH, HERPUD1, TFAP2A, PCK1, ETFB, IRS2, VPS72, TYMP, AIM2, LRRC15, CXCR4, DAAM2, LGALS4,
GBA1LP, ALDH1A1, IGF2BP3, AKR1C3, ADAMDEC1, MRPS30, ISG20, WDR13, PNOC, SPON2, FGFR2, CASP7, SPINK1, PAFAH1B1, DLX2, ENPP2, GRWD1, PDGFD, CDC34, FADS3, CD55, ABHD3, GSTA1, CLGN, AKR1B10,
DUSP5, GBP2, JCHAIN, STX4, CLDN1, ZNF395, FKBP11, HMGCS2, MMP2, XIC, TSC22D1, NXN, CFH, DSP, CTSK, AZGP1, SIK1, CXCL13, SUPV3L1, SLC6A8, PDCD6, BIK, HOXB6, CYBRD1, SERPING1,
ODC1, TPST2, MAGEA1, EEF1A2, APOC3, IGHMBP2, FIS1, TM4SF4, ALDOB, HSPA6, RABEP2, KRT18, SST, HSD17B2, CD79A, MEIS1, CDIPT, SLC2A1, HMG20B, APOB, MAGEA12, CCNG2, SLC25A28, ADIPOR2, IL15RA,
TDO2, SDHA, TST, SPINK2, GCH1, TESK1, GOLM1, VTCN1, COL11A1, IFI35, RND3, BAZ2A, POU2AF1, ATF3, UBA1, CTSA, HCRT, MEST, CRP, FNDC3A, SDHAP1, RIN2, RSAD2, NSFL1C, RARRES2,
PMP22, SGK1, ETS2, PCGF3, MAEA, CAPN2, MARCHF8, PBX3, REXO2, EXT1, SLC38A2, AADAC, DDX3X, PSMF1, WASHC4, MYO1D, DOCK9, MXI1, IFI30, MTCL1, TRIB1, ATP1B1, C3, CCL2, PARP12,
HHEX, SI, ASPN, SLC30A1, CD79B, MGAT4B, PDGFRL, SLC20A1, AKAP8L, GOT1, UXT, PIEZO1, RNF115, MED13, C11orf24, PPIC, RTL8C, ADSL, ISG15, TBC1D9, FUT1, H1-2, AKAP17A, ASS1, MMP11,
GTF3C1, HSPA4, CYP21A2, SLC7A8, COL15A1, PERP, PLEKHM1, FOXF2, TTLL12, EPB41L4B, GBP1, ITPRID2, CYP27B1, GCG, TMEM140, PAX5, FBXL12, WT1, MXD4, PLA2G4A, ADAR, ACO2, UBE2Q1, PFKM, C4BPB,
TNFRSF17, RPL10, SLIT2, MFAP5, GLS, SSX1, FTH1, INA, SUN1, PIM2, HOXB2, SNX13, CPB1, HIP1R, MVP, CPS1, IER5, TMEM176B, TBC1D16, CCN3, CAMKK2, TGFBI, GUCA2A

Decreased expression (250):
DLK1, ARID4A, MGP, ID4, S100P, PITX3, FABP7, ASCL1, NRN1, CSTA, LCN2, S100A8, LTF, ENC1, IGFBP5, TSPYL5, NEBL, ITM2A, CXCL5, MLF1, CRK, MNAT1, PLBD1, DIRAS3, PHLDA1,
FHL1, TACSTD2, ARHGDIB, ANXA6, TYRP1, HAS2, SRGN, TCF7, CAPN3, SPARC, FAR2, PEG3, FBXO11, CDH2, SERPINA3, AKAP12, NPIPB3, MAL, FABP5, CXCL8, FCN1, SELL, AKT3, RPS4Y1, BCL2A1,
FCGBP, TFPI2, PRKCQ, S100A9, PTPRN2, HCLS1, GPM6B, ARHGEF6, PNMA2, RAD23B, F2R, PTGES, THBS1, MSMO1, PADI2, DLST, ADAT1, ALOX5AP, TCN1, PTP4A2, C5AR1, MPPED2, VCAN, LCP1, SRPX,
QKI, ADGRL2, HIP1, SLC6A14, ZNF652, ACTN1, ERAP2, BPHL, NMRK1, HS3ST1, NDRG2, CFI, CA12, FKBP10, RGS10, SIX1, BHLHE41, BEX1, RCAN1, BAX, NELL1, TOMM20, DACH1, S100A12, TPM4,
WDR7, SLC16A4, IGFBP4, ZNF329, MMP7, HGF, MAGT1, RNF167, NUBPL, ZMAT3, LARS1, RBM34, IDI1, GREB1, ITGAE, SLC5A6, UBXN7, SCNN1A, TREM1, RASGRP1, IL1RN, IL2RG, AKAP8, IL6ST, COL6A3,
NME5, NR1D2, FAM171A1, AKIRIN1, SLC47A1, LY6D, BBOX1, SH3BGR, HEY1, LAPTM5, FYB1, MMP12, ATP8B1, FSTL1, AQP4, KRT5, UGCG, LMNB1, PMP2, TARBP1, CYBB, ARMCX1, TRMT2B, PCYOX1, PDIA3,
PRRG4, SORBS1, TCEAL1, RNASE6, CLEC11A, ANXA1, CAPN6, SELENOW, RASA4, CELF2, AK4, TMEM100, CD93, NR2F2, EMP1, RMND1, CD3D, ENO2, ATP6V1D, MAP9, LCP2, KIF3B, DDX11, MUC5AC, HBB,
ARHGAP26, SCEL, LILRA2, PLCB1, TM6SF1, PROM1, GABRP, PLEKHB1, SSR3, LBH, DMD, SNHG32, KRT13, LYZ, DHTKD1, CCNB1IP1, FN1, HLA-DQA1, MEG3, MNDA, ZNF271P, RNASE3, NOL4, COX7A1, MUC5B,
RGS4, PKIA, NMB, CMPK1, SRPX2, C7, ATP1A2, HSDL2, LEFTY1, FLRT3, CDC42, CHFR, CYBA, TCAF1, BCL11B, OLFM4, RFK, THBD, CDC14B, SRC, TCTN1, CEACAM5, ATP1B2, UQCRH, BCAT1,
SLC44A4, COCH, CSPG5, THBS4, LZTS3, ZNF44, F8, ASRGL1, MSMB, NCALD, ST3GAL6, IMPACT, CXCL1, SLN, ALDH3B1, NME4, RPL26L1, ARPC3, GMFG, APIP, LTBP1, S100A11, PLP1, CHRDL1, LRRC37A3
